Set: BRD-K43936062
Species: Homo sapiens
Database: Harmonizome dataset LINCS L1000 CMAP Chemical Perturbation Consensus Signatures
Set type: small molecule perturbation
Association: gene-small molecule associations by differential expression of gene following small molecule perturbation
Measurement: gene expression by L1000 assay

Increased expression (232):
HSP90B2P CBR1 ITGB5 STK25 SPTBN2 STX1A ETS2 PRKD2 FARP2 NUP62 TSC22D3 SPTLC2 HDLBP RAD9A DDIT4 COL17A1 SOX4 LIG1 TOP6BL IER5 CHMP2A INF2 SYN1 TFAP2A LRRC8E
NOS1AP FMR1 HSPA6 SLC3A2 TSEN34 GORASP2 MEF2D LRPAP1 RPS27 TUBA4A RASSF7 RAB17 KLF6 NDUFA10 BHLHE40 TALDO1 LAMTOR2 TMEM151B PLXNA2 COPS8 SLC35H1 CLDN3 RPS20 KLK10 NDUFA3
DDN C2CD2L NFIL3 HSPA1A LAMP5 AP5Z1 ARHGEF5 RGCC PPP1R7 CTSD PPP1R15A PSMD1 PMM1 BSN CDK2AP2 SCN3B RAE1 DUSP8 RPL19 TINAGL1 PELI1 FKBP2 MEX3D RPL18 SIAH2
RUFY2 CDV3 PRPF31 RUNDC3A DBNDD1 SREBF2 ARID5B MDH2 NDUFV1 PDYN MMP14 SLC38A1 DUSP4 BLCAP ZNF419 ZNF408 RPS27A SEC62 NT5E RPL28 CHODL CD70 HSD17B12 MCL1 KIAA0040
BTG1 MAFB ZNF473 PILRB UCHL1 CPSF1 TBC1D8 SNED1 CYTH3 KIF17 CAPN10 ARPC2 RPL29 EI24 PRR36 ZFTRAF1 IL22RA1 MARK4 CEBPB THAP4 PLEC RAB11FIP5 NOP53 SBF1 PTK2B
TMEM140 HERPUD1 INSIG1 LRRC42 CAMKV SFTPC KMT2A ANKZF1 PLK3 IMPA2 GSTP1 UNC93B1 PLXNB1 ITGB3 ADGRG1 DENND3 STX3 P4HA2 PASK SGK2 PGR TMBIM1 CRLF1 MVD LMCD1
FKBP1B SEMA3C SCRIB CTNNBL1 EIF3F DGAT1 SLC17A7 RPS25 NBEAL2 CTAGE9 KIF3B TMEM8B AKAP17A IQSEC1 HMGCS1 OR2S2 IFNB1 RPL11 SPATA2 TICAM1 PKP3 BACH1 MAP3K9 MEF2C PSAP
VCP PICK1 ZNF787 CLIP3 DUSP6 YWHAB SYMPK HNRNPDL RPL31 RNF25 SEMA4A CEP170B FEV MXD4 STIP1 TNFSF9 KIAA0513 NEDD9 RIPK2 PIGT PTOV1 UBE2V1 KDM2A AHNAK2 ELOB
BMP6 YIPF3 KIAA0319 SGSM3 CD200 HDAC11 TBC1D17 AAMP TJP3 FBXW7 NPIPA1 EPHB6 DEFB1 HYOU1 SYF2 SPARC AMPD2 VRK3 PLXNA3 SQLE ELK1 PLEKHG3 PAQR4 MSX1 LDLR
SLC26A6 TNS3 RHBDF2 ERG28 LSR CACNB3 KLK8

Decreased expression (272):
CDC7, C9orf40, PUS7L, GLOD4, PHACTR2, SACS, TAF1B, STEAP1B, DENND1B, MRPL35, RAG2, RNASEH2B, ZMYM4, KAT2B, FYB1, CHST11, RBL1, FAM114A2, FUBP3, APIP, FPGT, DHRS7B, ACAP1, CDKL1, APOBEC3B,
NSUN6, ZNF257, HAS2, CBLIF, MAK16, PSRC1, EXOG, QTMAN, SHQ1, C1QA, CPB1, TRMT9B, RARRES1, SYCP2, TRDMT1, TAS2R9, WIPF1, SCN7A, TCEAL1, KIF18B, DEPDC1, CEP295, KCTD3, NHLRC2, FASTKD1,
SOCS5, TMEM147-AS1, TIMM8A, DSCC1, SMC5, CLASP2, LY6G5C, TRIAP1, GOSR1, TRPC3, CBFB, PDE8B, THNSL1, CD177, HMGN4, WWOX, ROCK2, PURA, MSH4, TRPC4, PLA2G3, HSDL2, SRSF3, SBNO1, ATAD5,
GLMN, STAC, CCL8, HERC3, CNTRL, METTL4, KCNK3, ZBED8, VCAM1, ARB2A, TRMT44, CARD9, ATP4B, DIMT1, C1orf54, MOCS2, PAFAH1B1, NRAP, CYP2A13, C1QB, TRMT1L, MAGEC3, CENPI, KRT24, EMILIN2,
H4C1, ARHGAP11A, SPDL1, DMXL2, LRP6, COQ3, STX8, RS1, ABCB7, UBP1, SYTL2, PDSS2, KISS1, SPRYD7, SUV39H2, TMEM14A, BCAP29, DLEU1, HLA-DRB6, FOXE1, CA7, HES1, MYH4, PHLPP2, FGF12,
TMX1, ASTN1, POU3F4, EMC6, SMIM2, GPD1L, KPNA3, CFAP68, FAM234B, ENTR1, TOR1AIP1, CILK1, KIAA0586, APOOL, LCP1, EIF4E, KRT12, SPACA1, EMC1, OIP5, NEK1, BPNT1, RAB8A, ASB13, DHFRP3,
OPA1, LINC00939, MAN1A2, KDM3B, KLF12, UBR2, TMEM131L, ERAP1, C3orf18, CNGA1, NCF4, C1RL, CD1B, MPHOSPH9, CD2AP, HS3ST3B1, SEZ6L, EOGT, TFEC, ICE2, NKG7, CENPN, DEK, EPHA7, CD7,
SLC9A2, NSL1, OTUD7B, IFT27, ATP4A, BCKDHB, STXBP3, SLC14A1, PPP1CB, PTPRCAP, ANKRD27, ERCC6L, F8, ZDHHC17, H2BC15, A4GNT, CCDC88A, CLCN5, MEAF6, ZMYM1, SIRPG, IL26, DNAJC12, CD1E, ACTR8,
C11orf71, ENSA, ZNF85, ZKSCAN3, GRIA4, ITGB1, PAXBP1, ARMCX4, STXBP2, VPS35L, STEAP4, DTNA, TCP10L, KRR1, SDHAF3, TRAT1, IGFBP7, HHLA2, LOC100130331, PPIP5K2, CAMK1G, ATP8B4, NAE1, ENPP4, CMA1,
CRYGB, SEPHS1, DCHS1, DRC9, GLIPR1, BCCIP, ABCE1, FBXO4, MAN2B1, NLGN1, TRIM14, HSD3B2, NOL11, COX10, FGF14, DUOX1, TEX13B, CTSC, FERRY3, HCLS1, CLCN4, TARDBP, HLA-DRA, ZNF442, ZNF573,
BMPR1B, CYP2U1, LATS1, GUCA2B, WDHD1, MOB1A, SIKE1, P3H2, RANBP1, PDE5A, GTF3C4, CCDC82, GIN1, TDRD1, POU4F2, RASSF2, GALR1, MAP2K6, ZNF254, LOC202181, SNRPG, MCMBP
